repaglinide-3558
Homo sapiens, Harmonizome dataset CMAP Signatures of Differentially Expressed Genes for Small Molecules

Set type: small molecule perturbation
Association: gene-small molecule associations by differential expression of gene following small molecule perturbation
Measurement: gene expression by microarray

Increased expression (99):
- AMACR (alpha-methylacyl-CoA racemase)
- ANP32A-IT1 (ANP32A intronic transcript 1)
- APOC4 (apolipoprotein C4)
- ARHGEF28 (Rho guanine nucleotide exchange factor 28)
- ATM (ATM serine/threonine kinase)
- ATXN7L3B (ataxin 7 like 3B)
- BAIAP3 (BAI1 associated protein 3)
- BCL3 (BCL3 transcription coactivator)
- BET1L (Bet1 golgi vesicular membrane trafficking protein like)
- BRME1 (break repair meiotic recombinase recruitment factor 1)
- CA1 (carbonic anhydrase 1)
- CACTIN (cactin, spliceosome C complex subunit)
- CASP8 (caspase 8)
- CCDC181 (coiled-coil domain containing 181)
- CCDC87 (coiled-coil domain containing 87)
- CD52 (CD52 molecule)
- CHRNA4 (cholinergic receptor nicotinic alpha 4 subunit)
- CLCN4 (Cl-/H+ antiporter 4)
- CNOT4 (CCR4-NOT transcription complex subunit 4)
- CNTNAP2 (contactin associated protein 2)
- CRIP1 (cysteine rich protein 1)
- CSPG5 (chondroitin sulfate proteoglycan 5)
- DBP (D-box binding PAR bZIP transcription factor)
- DCAF1 (DDB1 and CUL4 associated factor 1)
- DENND5B (DENN domain containing 5B)
- DYNC1LI2 (dynein cytoplasmic 1 light intermediate chain 2)
- ECE1 (endothelin converting enzyme 1)
- EFNA3 (ephrin A3)
- EPB41L5 (erythrocyte membrane protein band 4.1 like 5)
- EXOSC2 (exosome component 2)
- FBXW10B (F-box and WD repeat domain containing 10B)
- FLT1 (fms related receptor tyrosine kinase 1)
- FXYD2 (FXYD domain containing ion transport regulator 2)
- GADD45GIP1 (GADD45G interacting protein 1)
- GGA3 (golgi associated, gamma adaptin ear containing, ARF binding protein 3)
- GPSM3 (G protein signaling modulator 3)
- HLA-DPA1 (major histocompatibility complex, class II, DP alpha 1)
- HSF4 (heat shock transcription factor 4)
- ICAM5 (intercellular adhesion molecule 5)
- IFIT5 (interferon induced protein with tetratricopeptide repeats 5)
- IKZF1 (IKAROS family zinc finger 1)
- IL1B (interleukin 1 beta)
- INSL4 (insulin like 4)
- KATNB1 (katanin regulatory subunit B1)
- LAMC2 (laminin subunit gamma 2)
- LCOR (ligand dependent nuclear receptor corepressor)
- LMAN1 (lectin, mannose binding 1)
- LMO7 (LIM domain 7)
- MAN2A2 (mannosidase alpha class 2A member 2)
- MTSS1 (MTSS I-BAR domain containing 1)
- MYCN (MYCN proto-oncogene, bHLH transcription factor)
- MYL4 (myosin light chain 4)
- MYRIP (myosin VIIA and Rab interacting protein)
- NAG18
- NBL1 (NBL1, DAN family BMP antagonist)
- NECAB2 (N-terminal EF-hand calcium binding protein 2)
- NFKB2 (nuclear factor kappa B subunit 2)
- NMUR1 (neuromedin U receptor 1)
- NTF3 (neurotrophin 3)
- PCDH12 (protocadherin 12)
- PLK3 (polo like kinase 3)
- POU4F1 (POU class 4 homeobox 1)
- PPY (pancreatic polypeptide)
- PTHLH (parathyroid hormone like hormone)
- QKI (QKI, KH domain containing RNA binding)
- RAB3B (RAB3B, member RAS oncogene family)
- RASGRF1 (Ras protein specific guanine nucleotide releasing factor 1)
- RB1 (RB transcriptional corepressor 1)
- RNF144A (ring finger protein 144A)
- RNF19B (ring finger protein 19B)
- S100A8 (S100 calcium binding protein A8)
- SBNO1 (strawberry notch homolog 1)
- SELP (selectin P)
- SETBP1 (SET binding protein 1)
- SIGLEC6 (sialic acid binding Ig like lectin 6)
- SLC12A3 (solute carrier family 12 member 3)
- SLC25A37 (solute carrier family 25 member 37)
- SMAD1 (SMAD family member 1)
- SNCA (synuclein alpha)
- SNCAIP (synuclein alpha interacting protein)
- SNHG14 (small nucleolar RNA host gene 14)
- SPTBN1 (spectrin beta, non-erythrocytic 1)
- SRPK2 (SRSF protein kinase 2)
- TAF1C (TATA-box binding protein associated factor, RNA polymerase I subunit C)
- TASL (TLR adaptor interacting with endolysosomal SLC15A4)
- TBX3 (T-box transcription factor 3)
- TEP1 (telomerase associated protein 1)
- TFEB (transcription factor EB)
- TONSL (tonsoku like, DNA repair protein)
- UBXN1 (UBX domain protein 1)
- USP2 (ubiquitin specific peptidase 2)
- VAMP2 (vesicle associated membrane protein 2)
- VDR (vitamin D receptor)
- WHRN (whirlin)
- XCR1 (X-C motif chemokine receptor 1)
- ZFP2 (ZFP2 zinc finger protein)
- ZNF442 (zinc finger protein 442)
- ZNF500 (zinc finger protein 500)
- ZNF79 (zinc finger protein 79)

Decreased expression (98):
- SLC39A1 (solute carrier family 39 member 1)
- NT5DC3 (5'-nucleotidase domain containing 3)
- SIX1 (SIX homeobox 1)
- CGA (glycoprotein hormones, alpha polypeptide)
- BBS10 (Bardet-Biedl syndrome 10)
- MFSD12 (major facilitator superfamily domain containing 12)
- CORT (cortistatin)
- CXADR (CXADR cell adhesion molecule)
- SMPD2 (sphingomyelin phosphodiesterase 2)
- THRAP3 (thyroid hormone receptor associated protein 3)
- PKN1 (protein kinase N1)
- URM1 (ubiquitin related modifier 1)
- TM6SF1 (transmembrane 6 superfamily member 1)
- USB1 (U6 snRNA biogenesis phosphodiesterase 1)
- H2BC4 (H2B clustered histone 4)
- PP14571
- ZNF571 (zinc finger protein 571)
- CTNNBIP1 (catenin beta interacting protein 1)
- NUP62CL (nucleoporin 62 C-terminal like)
- CCNO (cyclin O)
- FAM30A (family with sequence similarity 30 member A)
- JUNB (JunB proto-oncogene, AP-1 transcription factor subunit)
- RPL10L (ribosomal protein L10 like)
- SYCP2 (synaptonemal complex protein 2)
- VPS50 (VPS50 subunit of EARP/GARPII complex)
- OPA3 (outer mitochondrial membrane lipid metabolism regulator OPA3)
- ZC3H3 (zinc finger CCCH-type containing 3)
- MAP3K6 (mitogen-activated protein kinase kinase kinase 6)
- LOC257152
- SULT4A1 (sulfotransferase family 4A member 1)
- NECAP2 (NECAP endocytosis associated 2)
- CCP110 (centriolar coiled-coil protein 110)
- HIVEP3 (HIVEP zinc finger 3)
- CHML (CHM like Rab escort protein)
- CUZD1 (CUB and zona pellucida like domains 1)
- KIFC1 (kinesin family member C1)
- CTDP1 (CTD phosphatase 1)
- PARD6A (par-6 family cell polarity regulator alpha)
- MAPKBP1 (mitogen-activated protein kinase binding protein 1)
- LINC00597 (long independently transcribed non-coding RNA 597)
- ACSF2 (acyl-CoA synthetase family member 2)
- RUNDC3B (RUN domain containing 3B)
- GCNT1 (glucosaminyl (N-acetyl) transferase 1)
- ADAM15 (ADAM metallopeptidase domain 15)
- F2R (coagulation factor II thrombin receptor)
- GNAZ (G protein subunit alpha z)
- APOD (apolipoprotein D)
- FBXL7 (F-box and leucine rich repeat protein 7)
- NACA2 (nascent polypeptide associated complex subunit alpha 2)
- PITX2 (paired like homeodomain 2)
- SLC26A2 (solute carrier family 26 member 2)
- RPGRIP1L (RPGRIP1 like)
- C1QTNF3 (C1q and TNF related 3)
- NPM3 (nucleophosmin/nucleoplasmin 3)
- MAP1S (microtubule associated protein 1S)
- TRIM25 (tripartite motif containing 25)
- CCDC88C (coiled-coil and HOOK domain protein 88C)
- FPGS (folylpolyglutamate synthase)
- ERN2 (endoplasmic reticulum to nucleus signaling 2)
- RHOBTB1 (Rho related BTB domain containing 1)
- LHX6 (LIM homeobox 6)
- LGALS3BP (galectin 3 binding protein)
- ADCY7 (adenylate cyclase 7)
- OR7E47P (olfactory receptor family 7 subfamily E member 47 pseudogene)
- CHST11 (carbohydrate sulfotransferase 11)
- SP1 (Sp1 transcription factor)
- PTK6 (protein tyrosine kinase 6)
- LRRC37A2 (leucine rich repeat containing 37 member A2)
- LAMB1 (laminin subunit beta 1)
- ZNF205 (zinc finger protein 205)
- FSD1 (fibronectin type III and SPRY domain containing 1)
- TPST1 (tyrosylprotein sulfotransferase 1)
- JHY (junctional cadherin complex regulator)
- PRSS22 (serine protease 22)
- CD82 (CD82 molecule)
- MRNIP (MRN complex interacting protein)
- DYRK3 (dual specificity tyrosine phosphorylation regulated kinase 3)
- CCNT1 (cyclin T1)
- BTF3P12 (basic transcription factor 3 pseudogene 12)
- SCGB2A2 (secretoglobin family 2A member 2)
- CAMTA1 (calmodulin binding transcription activator 1)
- PSTPIP2 (proline-serine-threonine phosphatase interacting protein 2)
- STX1A (syntaxin 1A)
- LRP3 (LDL receptor related protein 3)
- TMEM209 (transmembrane protein 209)
- LY6D (lymphocyte antigen 6 family member D)
- TMA16 (translation machinery associated 16 homolog)
- KLF7 (KLF transcription factor 7)
- CALCOCO1 (calcium binding and coiled-coil domain 1)
- HS1BP3 (HCLS1 binding protein 3)
- INCENP (inner centromere protein)
- RNF126P1 (ring finger protein 126 pseudogene 1)
- SLC3A1 (solute carrier family 3 member 1)
- TRPV1 (transient receptor potential cation channel subfamily V member 1)
- BMERB1 (bMERB domain containing 1)
- ACTL8 (actin like 8)
- HLA-DRB1 (major histocompatibility complex, class II, DR beta 1)
- ERMAP (erythroblast membrane associated protein (Scianna blood group))
